Xanthohumol
Homo sapiens, Enrichr library LINCS L1000 Chem Pert Consensus Sigs

Set type: genes differentially expressed after treatment with a drug or compound
Resource: https://maayanlab.cloud/sigcom-lincs/#/Download

Up-regulated or higher (240):
ADAM28, AGPAT5, AKR1B10, AKR1C1, AKR1C2, AKR1C3, ALCAM, ALDH1A3, ALDH3A1, ANGPTL4, ANPEP, ANXA1, ANXA10, ARHGAP22, ARHGEF2, ARL4A, ASNS, BAG3, BCAT1, BCL6, BLVRB, BMP7, BNC2, BOP1, C1QA,
CALML3, CASP4, CBR1, CBS, CCDC86, CCND1, CD44, CD55, CD79A, CEBPG, CFI, CHAC1, CLDN7, CLGN, CLIC4, CNOT4, COL6A2, COL6A3, COPS7A, CORO1A, COXFA4L2, CPT1A, CREB3L1, CREB3L2, CSRP1,
CTBS, CTSE, CTSL, CX3CR1, CXCL1, CXCL13, CXCL3, CXCL5, CXCL6, CXCL8, CYB561, DDAH1, DDIT3, DDIT4, DDX10, DERL2, DHRS2, DKK1, DNAJB1, DNAJC12, DUSP3, DYNC1LI2, EDEM1, EFHD2, EFL1,
EIF4EBP1, EIF5, ENPP1, ERO1A, ESR1, ESRP1, F2RL1, FEZ2, FKBP11, FNDC3A, FOSL1, FOXA1, FUT8, G0S2, GALNT3, GCLM, GCNT3, GFPT2, GLIPR1, GOLT1B, GPX2, GRB10, GRWD1, HAS2, HAX1,
HERPUD1, HK2, HMOX1, HPRT1, HS3ST1, HSPA1A, HSPA6, HSPA9, HSPD1, HSPH1, HTRA1, ID1, IFRD1, IFRD2, IGFBP6, IL13RA2, IL1R1, IL1R2, IL33R, IL7R, IMPA2, IRAK1, JCHAIN, KLF10, KRAS,
KRT19, KYNU, LAMA3, LASP1, LCK, LHFPL2, LSM5, LTBR, LY96, LYZ, MAFB, MANF, MAP3K5, MAP7, MBP, MCFD2, MICAL2, MLPH, MMP1, MMP3, MRPL24, MTHFD2, MYC, MYDGF, MZB1,
NEBL, NKX3-1, NR0B1, NRCAM, NRP1, NUCB2, ODC1, P4HA2, PCSK1, PELO, PFKP, PHGDH, PHLDA1, PLBD1, PLK2, PNMA1, POLR3G, POPDC3, POU2AF1, PPARG, PPIF, PPP1R13B, PPP1R14B, PRMT5, PTER,
RAB11FIP2, RABGGTB, RAP2A, RBM47, RECQL, RGS4, RNASET2, RPA3, RRS1, RXYLT1, SCG5, SDF2L1, SEL1L3, SERPINE1, SHMT2, SKAP2, SLC16A6, SLC20A1, SLC38A1, SLC39A14, SLC3A2, SLC52A2, SLC6A14, SLC7A1, SLC7A11,
SNX7, SORD, SORL1, SPATS2L, SPHK1, SPRR3, SQSTM1, SRPX2, STC1, STC2, STEAP1, TAF9, TBL2, TENT5A, TFF2, TGFA, THAP11, THBS4, TM4SF1, TMED5, TMEM100, TMEM158, TMEM176A, TMEM176B, TMEM70,
TNFAIP6, TNFRSF12A, TNFRSF1A, TNFSF13, TPBG, TRIP13, TXNRD1, UCHL3, UPP1, VEGFA, XBP1, XPOT, XYLT1, YAP1, ZNF165

Down-regulated or lower (247):
MT2A, CDO1, MFAP5, STK25, EFNA1, CCDC92, DBI, CEACAM6, ILK, HMG20B, TUBA4A, RTN2, MTA1, SYNGR3, CDKN1C, FNBP1, CALD1, ST6GAL1, PHACTR4, NUDT4, ELANE, SNAP25, RFX5, ARID1A, ALDOC,
SPP1, FGB, RELN, CENPU, OAS3, PLXNB1, CLIC5, HLA-B, PLA1A, ACKR3, GABRA5, MS4A3, CYP1B1, LUM, GPATCH8, TRIM2, MEIS1, TLN1, NME4, IDI1, TLE4, LYST, CDHR1, DMD, FDFT1,
FABP7, DACH1, CDK1, SOX11, RAB11FIP1, SH3BGRL, TUBA1A, CXCL14, FDPS, ASPN, MGP, FGFR3, SREBF2, NISCH, LRRN3, CD81, FHL1, PXMP2, ERBB3, ZBTB18, FGG, FASN, PKM, GABARAPL2, GRB14,
MXRA7, IDH2, SORBS1, CEACAM5, HMGN3, SPARC, OLFM1, CEACAM8, ORM1, MAP3K7CL, PCLAF, IRS2, CENPF, PBX1, IFI44L, ECHDC2, CDKN1B, S100A8, ANOS1, MSMO1, SCD, PILRB, TYRP1, MYO6, ACSL1,
TCF7L1, ACAT2, TIPARP, ZNF586, FGFR2, ELMO2, RBM6, DAAM2, PCNA, HLA-F, CAPN3, CCL8, CTSG, PTGIS, ACAD8, PRSS12, HOPX, ARHGEF3, ADA, MYB, CXCL10, COCH, ISG15, MYH10, CLIC3,
KANK1, MAGED1, SERPINB9, ATP10A, PNMA8A, PBX3, TKTL1, CLCA2, PLPPR4, ZNF281, DLD, DKK3, ADH5, CLC, SCP2, FABP1, CENPE, TOP2A, MAB21L1, GJA1, IGSF3, F2R, NFIB, APOD, KLHL24,
CRIP1, SMAD7, JUND, YPEL5, CYFIP2, ATXN1, MEF2C, PLEKHA1, RAB5B, PLA2G15, DEFA4, PEG10, NCF2, TF, DTX4, FEZ1, LRP4, CKB, INSIG1, PDE4B, FADS2, EXT1, UQCRH, NEDD9, ATP1B3,
BSG, HBP1, LIMCH1, CCL4, TOP2B, MAF, SAP30, NR2F2, ADCY1, ADAMDEC1, RASGRP1, RAB4A, DCN, DAPK1, CPM, MAB21L2, SCGB2A2, STOM, FOXO4, BDH2, ARL6IP5, BEX1, TPM2, GSTP1, PMEL,
KDM5D, TGM2, TPST2, ANXA4, COL18A1, JAG1, SCD5, ISYNA1, PRKAR2B, ARG1, DDAH2, NXN, ATP1A2, GAS1, CCND2, NREP, CPOX, PTCH1, SFRP1, ELOVL2, MARCKSL1, TNFSF10, SAMSN1, IFITM1, FBLN1,
PPP1R1A, EREG, GPM6A, MN1, GNAS, ANXA3, RNASE3, OLFM4, PPIG, PCMTD2, RAF1, MEOX2, SCGB1D2, GOLGA8A, CXADR, LTF, LIG1, PLTP, NSDHL, CTNNB1, MLLT3, MMP12
